Organism: Homo sapiens
Source: Harmonizome dataset Tahoe Therapeutics Tahoe 100M Perturbation Atlas
Set type: drug perturbation
Association: gene-drug perturbation associations by differential expression of gene following drug perturbation
Measurement: gene expression by RNA-seq

Increased expression (100):
STC2, PLIN2, PTGS2, NPAS2, SLC5A3, RAI14, AKAP12, DST, HIVEP2, HMGA2, ZMIZ1, RABGEF1, HLA-B, ASPH, FAT1, ENO1, DUSP6, EFNA5, RAB31, ENO2, CLIP2, HIPK2, HSP90AA1, APBB2, CDH11,
ERRFI1, SLC20A1, ATP2B1, TPI1, PDE4D, KCNMA1, CYP1B1, KAZN, IFI6, CALB2, ARFGEF1, RASSF8, ATXN1, AEBP2, ANGPTL4, NRG1, INTS6, PCF11, VPS53, MYO1E, RNASE12, KRT19, RPL37A, MRPS6, PTPRK,
PIK3R3, KDM4C, STC1, GOLGA3, HLA-A, SRP72, KCNK1, CAPN2, ERGIC1, MAML3, PCNX2, TLN1, SPIRE1, ITPR1, BICD1, LOXL2, DCBLD2, ITGA2, LDHA, WARS1, ANKRD1, KDM6B, RECQL, ANKIB1, RSU1,
SCFD2, FBXW7, PON2, GPC6, NSD3, BOD1L1, GRB10, CUX1, THRB, OXR1, MKNK2, EREG, CALM1, BZW1, LYST, ZFHX3, RBPMS, ANKRD36C, TBC1D32, NCOR2, SDK1, SLC30A1, ARHGEF12, MACF1, LOC102724023

Decreased expression (100):
GAPDH, NAMPT, HSPA5, ERO1A, RBPJ, CXCL8, CANX, MT2A, PABPC1, PTMA, NPM1, ELL2, HIF1A, NDRG1, NEK7, FN1, RAB1A, CDC73, CTNNB1, RICTOR, MBNL1, WAC, S100A6, RPS19, RHEB,
COPA, ZNF292, RAD21, OGA, RNF145, PTK2, PCBP2, SOD2, CENPF, YWHAZ, CD44, TXNRD1, PLOD2, TFG, KMT2C, EPS8, UBC, GFPT1, JMJD1C, USP3, UBR5, CALU, AHR, HSP90B1, UGCG,
TM9SF3, KDM3A, NUCKS1, PELO, RPS6, RPS23, P4HB, ARL6IP1, UBE2D3, PDIA6, TENT2, ACBD3, PLEKHB2, SETD5, RBM39, FTH1, LIFR, ZFR, RPL28, CAPZA2, RHOA, DNAJC1, PNISR, PAFAH1B1, FNDC3B,
PHLDA1, FAM13A, TBL1XR1, MYH9, UBE2H, BTAF1, VEZT, S100A10, RPL23, NAP1L1, HELZ, ADAM9, GPRC5A, HILPDA, RPS20, AP3B1, MKLN1, RPS25, DHX9, STAT1, RPS11, ARIH1, NPEPPS, TOP2A, PELI1

Gene list: SBI-0640756_SW 900
SBI-0640756 perturbation in SW 900 cell line (Tahoe Therapeutics)
